Organism: Homo sapiens
Source: Enrichr library LINCS L1000 Chem Pert Consensus Sigs
Set type: genes differentially expressed after treatment with a drug or compound
Resource: https://maayanlab.cloud/sigcom-lincs/#/Download

Up-regulated or higher (247):
ABCC10, ACTA1, ACTC1, ADCY9, ADGRG2, ADIRF, ADRB2, AKAP12, ALOX5, ANGPT1, ANK2, ANOS1, AQP3, ARNT2, ASNS, ASPH, ASS1, ATP2A2, ATP2A3, BANK1, BEX3, BICC1, BMPR1A, C2CD5, CAMK2N1,
CAPN3, CAPRIN2, CCL19, CCL21, CCNL2, CD22, CD40, CD55, CD79A, CDK1, CEACAM5, CEACAM6, CFD, CHAC1, CHI3L1, CHIC2, CHST2, CKM, CLC, CNPY3, COL4A3, COL6A1, COL6A3, CR2, CST1,
CST4, CXCL12, CXCL13, CXCL14, CXCL2, CXCL9, CYB5A, CYP26B1, CYP4B1, DCLK1, DLC1, DNAJA3, DOCK9, DPAGT1, DPP4, DPYSL2, DUSP6, ELOVL4, ENPP2, ENTPD4, EPHA3, EPS8, EXT1, FBLN1, FBN2,
FBXL12, FGF13, FGFR1, FIS1, FKBP4, FOXF1, FOXJ3, FRZB, FST, FUT8, GABBR1, GDF15, GNG11, GOLGA8A, GOLT1B, GREM1, GSPT2, GSTT1, GZMA, GZMK, HBD, HGF, HIC2, HILPDA, HIRA,
HK2, HPGD, HSD17B6, HSPB8, ID4, IGFBP5, IL11RA, IL6, INTS13, ITPR3, JAM3, JCHAIN, KANK1, KCNE4, KCNN4, KLHL41, LDB2, LGR4, LIMCH1, LPAR1, LPCAT1, LTBP1, LXN, LY96, LYZ,
MAGEA3, MB, MCM5, MET, MID1, MME, MMP1, MOXD1, MS4A1, MSANTD2, MTCL1, MTRR, MUC5B, MXRA7, MYBPC1, MYL1, MYL2, MYLK, MYOT, NEBL, NES, NIT1, NMNAT2, NNMT, NUP85,
NUSAP1, OFD1, OSBPL3, P2RX5, PAN2, PAX5, PCDH17, PCDH9, PDE4DIP, PDLIM5, PEG10, PELO, PF4, PFDN4, PFKM, PHKA2, PI4KA, PIGV, PIK3C2B, PLEKHA5, PLIN2, PLPP3, PLS3, POLR3K, PON3,
POU2AF1, PPARG, PPBP, PPP1R3C, PRKCQ, PTCH1, PTN, PYGM, RASGRP2, REEP1, RNF128, RPL10, RTN2, RUFY3, S100P, SCNN1A, SELENOP, SEMA5A, SERPINA1, SH3BGR, SLBP, SLC19A2, SLC20A1, SLC35D1, SLC38A1,
SLC7A5, SLCO4A1, SLN, SMARCC2, SMPDL3A, SOCS1, SOD3, SPG11, SPRY2, SPRY4, SSPN, STC1, SVEP1, SYT1, TCN1, TCTA, TENT4A, TFF1, TFF3, TFPI, TIMM9, TIMP1, TIMP3, TMEM176B, TMSB15A,
TNC, TNNC2, TNNI1, TNNI2, TNNT1, TOP2A, TPBG, TPP1, TRIM2, TSPAN4, TTN, TYMS, UBE2C, USP7, VAMP1, VEGFA, ZBTB20, ZNF106, ZNF586, ZNF589, ZNF83, ZWINT

Down-regulated or lower (246):
MSLN, MLF1, PRRG4, ZMAT3, SELENOW, BSPRY, PAWR, JUNB, CAPZB, HIVEP2, PRNP, HNRNPA0, SFRP4, CSF1R, PODXL, RTP4, STAP2, RNF167, TANK, UBE2H, MS4A4A, COL5A1, RAB5C, ASCL1, RBMS1,
EIF3F, PRAME, COL18A1, LEFTY1, CAVIN1, ABCB1, LAMP3, GNA13, CSTB, LGALS9, SERINC5, TAF9B, SCAMP1, E2F2, PPID, IQGAP2, TAGLN2, DRC9, SOX17, BMP4, CLDN1, ZFYVE21, CTSV, JADE3, VTCN1,
TLR1, TRPM4, SCYL2, COL8A1, HLA-B, PRSS21, KLHL24, CRABP2, NFKBIA, RARRES1, SAMD9, HLA-DRB1, UEVLD, ALDH1A2, RELA, YWHAZ, ASAP2, CAPRIN1, BIK, IGFBP2, ALDH3B2, CX3CL1, TLR4, GPRC5B, CARMIL1,
YIPF5, ABLIM1, PFKL, MMP10, DEPP1, GPM6B, EMP1, TGFBR2, PRKCH, OSR2, CIAO3, POLG2, ADAM9, TNFRSF11A, NT5E, KCTD12, EPCAM, CD74, ERBB4, EIF5A, FOXC1, SRC, PLIN3, CTSS, NHERF1,
HERC5, STAT3, RAB25, MYB, FGF9, EHF, RNF103, APBB2, KLF6, SERP1, GATA6, SORBS2, ANXA1, CNOT6, RAB6A, PPP1R13B, OAS2, KLK8, LGALS4, PDZD2, PDP1, KLK11, GRAMD1C, AQP9, OAT,
IGLL1, ESRP1, KLK5, CTTN, SELL, SMARCA1, CTSZ, RAB11FIP1, S100A7, IFI16, IFIH1, GNA15, VRK3, TMOD3, AK4, DSP, DIRAS3, KLK10, HSPB1, EFNA1, CX3CR1, GNAI2, TLK2, NUDT9, SAMHD1,
HSPA2, IL6ST, ELF3, VSIG4, TACSTD2, ACTN1, CD93, AQP8, MCTP1, MED6, NEK4, CORO1A, IL1RAP, DAZAP2, HIP1, ITGA6, ST14, HLA-E, UVRAG, BRD2, TGFA, S100A2, NDRG2, MERTK, ZNF165,
ADD3, PTBP3, JUN, ARHGDIB, MAGED2, PTPRE, NUDT21, CTNNB1, VNN1, TNFSF10, CLIC3, GABRP, CASP2, TNFAIP3, MAN1A1, KIF14, SPIN1, ARHGEF3, NRCAM, HIPK3, CCNG1, RPS4Y1, THBS1, TDRD7, CD14,
HSP90AA1, LAPTM5, RHOC, RBM3, SUMO3, HLA-DRA, MREG, GCA, ERAP2, CLDN3, COL4A2, SPINT2, RNF130, PRR5L, LYN, CEP70, ESR1, STAR, IRF6, RELB, DHCR7, LY6D, FAIM, TAB2, GASK1B,
CRIP2, CASP10, ABITRAM, PEA15, SHC1, MMRN1, RBP1, RHOB, WASHC4, STK3, NRP2, MGP, HAT1, NR1D2, PEG3, MTM1, DEFB1, KRT5, PAK1, PCK1, GNAI1

Gene set: Tioconazole
